Organism: Homo sapiens
Source: Harmonizome dataset Tahoe Therapeutics Tahoe 100M Perturbation Atlas
Set type: drug perturbation
Association: gene-drug perturbation associations by differential expression of gene following drug perturbation
Measurement: gene expression by RNA-seq

Increased expression (100):
- IGFBP3 (insulin like growth factor binding protein 3)
- FTH1 (ferritin heavy chain 1)
- HLA-C (major histocompatibility complex, class I, C)
- TMSB10 (thymosin beta 10)
- LAMB3 (laminin subunit beta 3)
- SCD (stearoyl-CoA desaturase)
- F3 (coagulation factor III, tissue factor)
- RBPJ (recombination signal binding protein for immunoglobulin kappa J region)
- LOC112694756 (uncharaterized LOC112694756)
- GPRC5A (G protein-coupled receptor class C group 5 member A)
- NDRG1 (N-myc downstream regulated 1)
- AHNAK2 (AHNAK nucleoprotein 2)
- MT1X (metallothionein 1X)
- RPL35A (ribosomal protein L35a)
- ENO1 (enolase 1)
- PPP1R15A (protein phosphatase 1 regulatory subunit 15A)
- SF3B1 (splicing factor 3b subunit 1)
- ANXA2 (annexin A2)
- SLC2A1 (solute carrier family 2 member 1)
- GFPT1 (glutamine--fructose-6-phosphate transaminase 1)
- SYNE2 (spectrin repeat containing nuclear envelope protein 2)
- ANKRD11 (ankyrin repeat domain 11)
- TANC2 (tetratricopeptide repeat, ankyrin repeat and coiled-coil containing 2)
- CXCL8 (C-X-C motif chemokine ligand 8)
- SEC23A (SEC23 homolog A, COPII component)
- HUWE1 (HECT, UBA and WWE domain containing E3 ubiquitin protein ligase 1)
- SEMA4B (semaphorin 4B)
- CCNY (cyclin Y)
- ADAM9 (ADAM metallopeptidase domain 9)
- RIOK3 (RIO kinase 3)
- OGA (O-GlcNAcase)
- RNF149 (ring finger protein 149)
- HELZ (helicase with zinc finger)
- VIM (vimentin)
- DAPK1 (death associated protein kinase 1)
- RTN4 (reticulon 4)
- CALR (calreticulin)
- NHS (NHS actin remodeling regulator)
- CLMN (calmin)
- TSC22D2 (TSC22 domain family member 2)
- FAT1 (FAT atypical cadherin 1)
- MUC4 (mucin 4, cell surface associated)
- ZFAND3 (zinc finger AN1-type containing 3)
- IGF1R (insulin like growth factor 1 receptor)
- FGFR1 (fibroblast growth factor receptor 1)
- LASP1 (LIM and SH3 protein 1)
- SREBF2 (sterol regulatory element binding transcription factor 2)
- HLA-A (major histocompatibility complex, class I, A)
- EIF4H (eukaryotic translation initiation factor 4H)
- FUT8 (fucosyltransferase 8)
- WIPF2 (WAS/WASL interacting protein family member 2)
- KMT2C (lysine methyltransferase 2C)
- FDPS (farnesyl diphosphate synthase)
- CYP51A1 (cytochrome P450 family 51 subfamily A member 1)
- KLF7 (KLF transcription factor 7)
- GRB10 (growth factor receptor bound protein 10)
- HERC3 (HECT and RLD domain containing E3 ubiquitin protein ligase 3)
- ITGB1 (integrin subunit beta 1)
- ZMIZ1 (zinc finger MIZ-type containing 1)
- PGK1 (phosphoglycerate kinase 1)
- GPBP1L1 (GC-rich promoter binding protein 1 like 1)
- CD46 (CD46 molecule)
- NCOR2 (nuclear receptor corepressor 2)
- STC2 (stanniocalcin 2)
- NAV2 (neuron navigator 2)
- TINAGL1 (tubulointerstitial nephritis antigen like 1)
- TMBIM6 (transmembrane BAX inhibitor motif containing 6)
- RALGPS2 (Ral GEF with PH domain and SH3 binding motif 2)
- KDM5B (lysine demethylase 5B)
- LIFR (LIF receptor subunit alpha)
- FLNB (filamin B)
- MSMO1 (methylsterol monooxygenase 1)
- GCLC (glutamate-cysteine ligase catalytic subunit)
- GNPDA1 (glucosamine-6-phosphate deaminase 1)
- ELL2 (elongation factor for RNA polymerase II 2)
- DYNC1H1 (dynein cytoplasmic 1 heavy chain 1)
- WDR45B (WD repeat domain 45B)
- LINGO2 (leucine rich repeat and Ig domain containing 2)
- ACSL4 (acyl-CoA synthetase long chain family member 4)
- FADS2 (fatty acid desaturase 2)
- PDZD8 (PDZ domain containing 8)
- RAP1B (RAP1B, member of RAS oncogene family)
- NEK6 (NIMA related kinase 6)
- CLIP4 (CAP-Gly domain containing linker protein family member 4)
- PRRC2A (proline rich coiled-coil 2A)
- TRA2A (transformer 2 alpha homolog)
- ZNF185 (zinc finger protein 185 with LIM domain)
- LMNA (lamin A/C)
- CD47 (CD47 molecule)
- FBXO42 (F-box protein 42)
- EHBP1 (EH domain binding protein 1)
- RUNX1 (RUNX family transcription factor 1)
- B4GALT4 (beta-1,4-galactosyltransferase 4)
- SEC24C (SEC24 homolog C, COPII component)
- PTTG1IP (PTTG1 interacting protein)
- RNF213 (ring finger protein 213)
- CEP250 (centrosomal protein 250)
- RAB6A (RAB6A, member RAS oncogene family)
- LPP (LIM domain containing preferred translocation partner in lipoma)
- ARHGAP23 (Rho GTPase activating protein 23)

Decreased expression (100):
PTMA GAPDH APOL1 ITGA2 LAMC2 ASPH NPM1 ERRFI1 RPS2 HSP90AB1 ATP1B1 MT2A B2M AKAP12 RPL19 POTEF CDCP1 EIF1 CP PLAUR UBC DSG2 MMP7 CALM2 NAMPT
RPS8 ERO1A TPT1 DCBLD2 RPS6 RPL37A TPM1 ARHGAP5 TFPI PLAT RPS29 IFI27 BRD2 ZSWIM6 SPATS2L P4HA1 TPM4 VMP1 ARHGAP26 IFI6 IFIT3 TMSB4X MX2 PTPN14 HSP90AA1
CTNND1 LAMA4 STAT1 PARP14 HNRNPU CD55 KRT19 RAB10 LAMB1 NUMB TMEM165 DSTN LDHA MYOF S100A6 SAMD9 NR3C1 PPARD ITGA6 CSTB LUC7L3 PAPOLA RPS24 RPL36A ARIH1
NABP1 SYNRG EPCAM FAM107B EREG ALCAM ANKRD1 MYO1E HIVEP2 F11R MACF1 CFLAR COXFA4L3 HSP90B1 IFIT2 PITPNC1 S100A10 LIPH RPS27A LMO7 SERPINB1 KTN1 RPL9 SLC25A37 SLC6A14

Gene set: Berbamine (dihydrochloride)_CFPAC-1
Berbamine (dihydrochloride) perturbation in CFPAC-1 cell line (Tahoe Therapeutics)
